Organism: Homo sapiens
Source: Harmonizome dataset NIBR DRUG-seq U2OS MoA Box Gene Expression Profiles
Set type: drug perturbation
Association: gene-drug perturbation associations by differential expression of gene following drug perturbation
Measurement: gene expression by RNA-seq

Increased expression (9):
RPL37 RPS29 ROMO1 RPL35 TMSB10 RPS21 RPS27 RPL31 ATP5F1E

Decreased expression (3):
PRKAR1B, SSBP3, DNAJC11

Gene set: AE-52-XF72_1uM
Dose=1uM, Dichlorphenamide, Carbonic Anhydrase Inhibitors targeting CA1, CA3, CA4, CA5A, CA8, CA11, CA12, CA5B, CA10 (Novartis, 3038)
Link: https://pubchem.ncbi.nlm.nih.gov/compound/3038
